Organism: Homo sapiens
Source: Enrichr library LINCS L1000 Chem Pert
Set type: genes differentially expressed after treatment with a drug or compound
Resource: https://clue.io/

Up-regulated or higher (17):
- ALOX5AP (arachidonate 5-lipoxygenase activating protein)
- APOE (apolipoprotein E)
- BMP3 (bone morphogenetic protein 3)
- CD53 (CD53 molecule)
- CD55 (CD55 molecule (Cromer blood group))
- CDH3 (cadherin 3)
- CPOX (coproporphyrinogen oxidase)
- CST8 (cystatin 8)
- GNAI2 (G protein subunit alpha i2)
- IFNA14 (interferon alpha 14)
- IL6ST (interleukin 6 cytokine family signal transducer)
- ITGBL1 (integrin subunit beta like 1)
- LMO4 (LIM domain only 4)
- NOX4 (NADPH oxidase 4)
- NPAS2 (neuronal PAS domain protein 2)
- NRF1 (nuclear respiratory factor 1)
- PGAM1 (phosphoglycerate mutase 1)

Down-regulated or lower (25):
- ECD (ecdysoneless cell cycle regulator)
- ENPP1 (ectonucleotide pyrophosphatase/phosphodiesterase 1)
- ASGR2 (asialoglycoprotein receptor 2)
- SLC35F2 (solute carrier family 35 member F2)
- CTRB2 (chymotrypsinogen B2)
- ADCK2 (aarF domain containing kinase 2)
- CYP3A43 (cytochrome P450 family 3 subfamily A member 43)
- CTTN (cortactin)
- ARID4A (AT-rich interaction domain 4A)
- CDC27 (cell division cycle 27)
- DSCR4 (Down syndrome critical region 4)
- BLOC1S1 (biogenesis of lysosomal organelles complex 1 subunit 1)
- BCL2 (BCL2 apoptosis regulator)
- GUF1 (GTP binding elongation factor GUF1)
- LDAH (lipid droplet associated hydrolase)
- CDC14B (cell division cycle 14B)
- EHMT1 (euchromatic histone lysine methyltransferase 1)
- G3BP2 (G3BP stress granule assembly factor 2)
- BZW1 (basic leucine zipper and W2 domains 1)
- XBP1 (X-box binding protein 1)
- ABHD2 (abhydrolase domain containing 2, acylglycerol lipase)
- TMEM230 (transmembrane protein 230)
- CCL5 (C-C motif chemokine ligand 5)
- PPP1R13L (protein phosphatase 1 regulatory subunit 13 like)
- HLA-DRA (major histocompatibility complex, class II, DR alpha)

Gene list: CPC006 HA1E 24H-BRD-K90826279-20.0
